Gene set: AE-32-NZ70_10uM
Species: Homo sapiens
Database: Harmonizome dataset NIBR DRUG-seq U2OS MoA Box Gene Expression Profiles
Description: Dose=10uM, ATX inhibitor 7, Autotaxin inhibitor targeting ENPP2 (Novartis, 117822197)
Link: https://pubchem.ncbi.nlm.nih.gov/compound/117822197
Set type: drug perturbation
Association: gene-drug perturbation associations by differential expression of gene following drug perturbation
Measurement: gene expression by RNA-seq

Increased expression (6):
- RPLP1 (ribosomal protein lateral stalk subunit P1)
- CDC20 (cell division cycle 20)
- BLVRB (biliverdin reductase B)
- MYL6 (myosin light chain 6)
- ECI1 (enoyl-CoA delta isomerase 1)
- HSPB1 (heat shock protein family B (small) member 1)

Decreased expression (2):
- B2M (beta-2-microglobulin)
- ERH (ERH mRNA splicing and mitosis factor)
